Organism: Mus musculus
Source: Enrichr library RNAseq Automatic GEO Signatures Mouse
Set type: genes differentially expressed between conditions of a GEO RNA-seq study

Up-regulated or higher (250):
Acot1, Acp5, Acta2, Adam12, Adamts9, Adarb2, Adcyap1r1, Adgre5, Adgrl1, Akr1b1, Akt1, Ank3, Aplp1, Apobec3, Arfgap1, Arhgap8, Arhgef28, Aspn, Atrnl1, Axl, B3glct, Bgn, Bmerb1, Brd7, Brinp3,
Cacna1g, Calr, Capn6, Cavin2, Ccdc80, Cd24a, Cdh2, Cdh6, Clgn, Clstn3, Cnbd2, Col11a1, Col12a1, Col1a2, Col5a1, Col8a1, Creb3l1, Crip1, Cst6, Ctla2a, Ctla2b, Ctnnd2, Ctsh, Cxadr, Cxcl12,
Cyfip2, Cyp2d22, Cyp39a1, Ddah1, Ddost, Des, Dgat2, Dipk2a, Dlk1, Dmd, Dnajb11, Dock4, Dock8, Dppa2, Dppa4, Dync1i1, Dyrk3, Echdc2, Egln1, Elavl2, Emb, Emc10, Enkd1, Evl, F2r,
Fam3c, Fbln1, Fbln2, Fbln5, Fbn1, Fbxo2, Fhod3, Fkbp9, Flrt2, Fmn2, Fn1, Gabra1, Gas6, Gask1b, Gba2, Gcnt1, Gls2, Gm13230, Gm4332, Gnas, Golm2, Golt1b, Gpr153, Gpsm3, Gsto1,
Gusb, H2-DMb1, H2-Q6, Hck, Hdx, Hhip, Htra1, Idh2, Igf2, Igf2bp3, Igfbp5, Igsf11, Inava, Inhba, Irak2, Itga7, Kalrn, Kcnab1, Kdelr3, Lama2, Lamb3, Lgals9, Lpcat1, Lpin3, Lrp1,
Lrp4, Lrrc15, Lrrk2, Ltbp4, Lyz2, Magea9, Mageb7-ps, Magi1, Marcksl1, Mboat2, Mbtps1, Mcam, Mcm2, Me3, Mical1, Morc1, Mpzl2, Msln, Mtus1, Myl9, Naip6, Ncam1, Ncstn, Nid2, Nos1,
Npnt, Nsg1, Nudc, Nup93, Ogn, Olfml2b, Otud6b, Pabpc4, Parvb, Patj, Pax6, Pcdhb14, Pcdhb17, Pdia3, Pdia4, Pdia5, Pdia6, Pear1, Pgap6, Phldb2, Pigt, Pip4p2, Pkig, Pla2g4a, Pla2g7,
Plaat3, Plagl1, Plin4, Plxnb1, Podnl1, Postn, Prdx6, Prkcz, Prxl2b, Psmd8, Ptp4a3, Ptpn6, Ptprq, Rab2a, Rad23a, Rcc2, Rela, Rin2, Rnaseh2a, Rpn1, Rpn2, Rps20, Rsph1, Samhd1, Scin,
Sdc3, Sdcbp, Secisbp2l, Sema3f, Sfrp1, Sh3gl3, Sipa1l1, Slc17a9, Slc35f1, Slc38a1, Slc38a10, Slc6a14, Slit2, Snn, Sparc, Spg7, Spock3, Spsb1, Srpx, Syde2, Syk, Syt13, Tacc1, Tcaf2, Tcf19,
Tdrd6, Tdrkh, Tedc1, Tmc6, Tmed10, Tmem141, Tmem144, Tmem151b, Tmem176a, Tmem176b, Tmem50b, Tmem64, Tmem68, Tnk2, Tpd52l1, Trim27, Trim28, Tspan11, Tspan2, Ucp2, Ugcg, Vegfc, Zc3h18, Zfp575, Zfp862-ps

Down-regulated or lower (250):
2900026A02Rik, Abhd14a, Ace, Acsl6, Adam33, Adam8, Adamts2, Adamts8, Adarb1, Adcy8, Adgrg6, Agtr2, Alcam, Aldoa, Anpep, Anxa7, Anxa8, Araf, Arhgap22, Arhgap36, Arhgef9, Asl, Atp6v1c1, AW551984, Bcap31,
Bex2, Btc, Cacna1b, Cacna1c, Camk1d, Camk2d, Capn7, Cask, Cat, Ccdc122, Cd302, Cd55, Cd68, Cdk14, Cenpv, Cep15, Ces2g, Chn2, Cldn34c1, Clic5, Cln5, Clu, Cnih1, Cntn1, Colec10,
Colec12, Crisp1, Cts8, Dapk1, Dcxr, Ddr2, Derl1, Dgkk, Dis3l, Dmpk, Dnaja4, Dnhd1, Dnm1, Dpt, Ecm1, Efhd1, Eif3e, Eif3h, Elmo1, Emc2, Eola1, Esd, Evi2a, Fam124a, Fam167a,
Fam171b, Fap, Fdft1, Fer1l6, Fetub, Fmo3, Fundc2, G6pdx, Gabrb3, Gata4, Gdi1, Glud1, Gm5292, Gm6123, Gm8420, Gstm1, Gstm2, Gtpbp10, Heg1, Hs3st5, Hsd17b10, Hspb8, Hspd1-ps3, Dap, Ids,
Ifi202b, Ift27, Igsf1, Il13ra1, Il1r1, Impact, Irak1, Itga11, Itga8, Itgb4, Itm2a, Kank1, Kazn, Khdrbs2, Mpp1, Klhl4, Klrg1, Lacc1, Layn, Lgals8, Lhpp, Lipg, Lpar1, Lpin2, Ly6a,
Lynx1, Lysmd2, Maged2, Man1a, Mapk12, Matn2, Mctp1, Mgst1, Mme, Mmp15, Mocos, Pfn2, Mst1, Mtmr1, Mtmr11, Naaladl2, Nbdy, Ncoa4, Ndufb11, Nefl, Neurl1a, Ngef, Ngly1, Nkx2-3, Nrn1,
Nsmce2, Ntaq1, Nudt9, Ocrl, Ovgp1, Oxct1, Oxr1, Pabpc1, Pam, Parp10, Pcdhac2, Pcdhb22, Pcdhga4, Pcdhgb2, Pcsk6, Pdcd6ip, Pdhb, Perp, Pgm1, Pgrmc1, Piezo2, Plet1, Plp2, Ccn3, Plxna3,
Podxl, Pogk, Prkar1b, Prl2c3, Prrg3, Prxl2a, Psmc6, Tep1, Ptk2, Ptk2b, Ptpn22, Ptprf, Pygo1, Rab6b, Ralyl, Rgs7, Rhox5, Rims2, Cck, Rnf128, Rpl15-ps2, Rpl15-ps6, Rpl3-ps1, Rundc3a, S100a1,
S100a13, S100a6, Samd12, Scara3, Sdc2, Sdk1, Selenok, Selenop, Septin9, Serpinb1a, Sgsm1, Sh3bgrl2, Sidt2, Slc22a23, Slc24a3, Slc2a9, Slc8a1, Smarca2, Smim14, Sms, Sorcs2, Sqor, Srgap1, Sri, Star,
Stard8, Susd4, Svop, Sytl4, Tcp11l2, Thrb, Tm9sf2, Tmem200a, Tmem65, Tnik, Tonsl, Top1mt, Tram1l1, Tshr, Tspan7, Tubg2, Ube2e2, Uchl1, Uggt2, Ugt1a7c, Vat1l, Vegfd, Vipr1, Zfp518b, Zwint

Set: Rela Cbp P300 Rela-Activated GSE46213 2
Study: GSE46213
